Organism: Mus musculus (genes given as human orthologs)
Source: ChEA3 benchmark signatures
Content: genes that go up after a single transcription factor is knocked out, knocked down or overexpressed (GEO study)

Genes (96):
ACAP3 ADGRG1 ANKRD54 ANXA1 ARF4 BAX BORA BRD2 CAMP CASP3 CBX7 CCNG1 CCNL1 CD177 CDC42BPA CDK5RAP1 CDKN1A CDKN2D CENPL CEP57 CHKA CPD DCTPP1 DDIAS DDIT3
DDX3Y DNAJB1 DUSP10 DYNLL2 E2F6 EDA2R EPHX3 ERF FBXO45 FSD1L GAS2L3 GCNT1 GDPD1 GIT1 GNRH1 GTSE1 ING2 INSIG1 IRS2 JADE1 JADE3 KLF10 KLF5 LCN2 LTF
MEPCE MID1IP1 MIR15A MIR15B MIR19A MIR505 MMP8 MPO MTHFD2 MTRF1L MYBL1 NAGA NANOS1 NFYB NMT2 OSER1 PAK4 PER1 PGP PHLDA3 PLEK2 PNP POLH RBM4B RFWD3
RPA2 S100A8 S100A9 SAP30 SCRIB SFR1 SHCBP1 SKA1 SLC19A2 SLC38A2 SOX12 SQLE STAG3 STARD4 TEX30 TJP1 TSPO2 TUBGCP3 VARS1 WDR70 ZBTB2

Experiment: E2F8 KO MOUSE GSE52157 CREEDSID GENE 2828 UP
